# CPC004 HA1E 24H-skf 96365 hydrochloride-10.0

Organism: Homo sapiens
Source: Enrichr library LINCS L1000 Chem Pert
Set type: genes differentially expressed after treatment with a drug or compound
Resource: https://clue.io/

Up-regulated or higher (60):
- ADAM23 (ADAM metallopeptidase domain 23)
- ADAMTS7 (ADAM metallopeptidase with thrombospondin type 1 motif 7)
- ALDOB (aldolase, fructose-bisphosphate B)
- ALG12 (ALG12 alpha-1,6-mannosyltransferase)
- ALX3 (ALX homeobox 3)
- APOE (apolipoprotein E)
- AQP1 (aquaporin 1 (Colton blood group))
- ARID4B (AT-rich interaction domain 4B)
- ATP2A3 (ATPase sarcoplasmic/endoplasmic reticulum Ca2+ transporting 3)
- AURKA (aurora kinase A)
- BAHCC1 (BAH domain and coiled-coil containing 1)
- BAZ2A (bromodomain adjacent to zinc finger domain 2A)
- BCL2L10 (BCL2 like 10)
- CA4 (carbonic anhydrase 4)
- CALU (calumenin)
- CCKBR (cholecystokinin B receptor)
- CCND2 (cyclin D2)
- CEP104 (centrosomal protein 104)
- CLCNKB (chloride voltage-gated channel Kb)
- CLDN7 (claudin 7)
- CLEC11A (C-type lectin domain containing 11A)
- CRYGB (crystallin gamma B)
- CTSZ (cathepsin Z)
- DIAPH1 (diaphanous related formin 1)
- DKC1 (dyskerin pseudouridine synthase 1)
- DKFZP434A062 (uncharacterized LOC26102)
- DLEC1 (DLEC1 cilia and flagella associated protein)
- DLGAP4 (DLG associated protein 4)
- DOCK9 (dedicator of cytokinesis 9)
- DTNB (dystrobrevin beta)
- EAPP (E2F associated phosphoprotein)
- EI24 (EI24 autophagy associated transmembrane protein)
- EPHX2 (epoxide hydrolase 2)
- EXOSC10 (exosome component 10)
- FAM149B1 (family with sequence similarity 149 member B1)
- FAM234B (family with sequence similarity 234 member B)
- GCAT (glycine C-acetyltransferase)
- HDAC6 (histone deacetylase 6)
- HMGA2 (high mobility group AT-hook 2)
- HTR3A (5-hydroxytryptamine receptor 3A)
- IGF1R (insulin like growth factor 1 receptor)
- ITGA2B (integrin subunit alpha 2b)
- KCNF1 (potassium voltage-gated channel modifier subfamily F member 1)
- MBNL1 (muscleblind like splicing regulator 1)
- NPM1 (nucleophosmin 1)
- NRXN2 (neurexin 2)
- ODR4 (odr-4 GPCR localization factor homolog)
- OGT (O-linked N-acetylglucosamine (GlcNAc) transferase)
- OTOF (otoferlin)
- P4HA2 (prolyl 4-hydroxylase subunit alpha 2)
- PIK3R4 (phosphoinositide-3-kinase regulatory subunit 4)
- POU4F2 (POU class 4 homeobox 2)
- PSMD10 (proteasome 26S subunit, non-ATPase 10)
- PTK2B (protein tyrosine kinase 2 beta)
- RAD50 (RAD50 double strand break repair protein)
- RPIA (ribose 5-phosphate isomerase A)
- SLC38A6 (solute carrier family 38 member 6)
- TAF1A (TATA-box binding protein associated factor, RNA polymerase I subunit A)
- TBC1D1 (TBC1 domain family member 1)
- XK (X-linked Kx blood group antigen, Kell and VPS13A binding protein)

Down-regulated or lower (64):
ACTB, ADRB3, ADSS2, ARHGAP28, ASPH, ATF4, BATF, BBS4, BNC2, BUB1, C14orf93, CA12, CACNA1A, CBFA2T2, CCHCR1, CCL18, CCL8, CD7, CDC16, CES3, CETN2, CHD3, CHRDL1, CHRNA3, CIAPIN1,
CIZ1, CLTA, CYP1A2, DECR1, DKK3, DLGAP1, DLGAP4, DUSP3, EGFR, EID1, ELAC1, ELAVL4, ELK4, EP400, EPB41L1, EPRS1, FLJ42627, GMNN, GNAI3, GNB5, GPLD1, HNRNPH2, ID3, KCTD5, KLK13,
LSR, MYL9, NAXD, NKAPD1, NOTCH1, PHC1, PTGES, RADX, SPP1, STAMBP, STIMATE, TOR1A, WASF3, YRDC
